Organism: Mus musculus
Source: Enrichr library RNAseq Automatic GEO Signatures Mouse
Set type: genes differentially expressed between conditions of a GEO RNA-seq study

Up-regulated or higher (250):
4930486L24Rik, Acsbg1, Acta2, Adgrg5, Ahr, Aip, Anxa5, Aoc1, Ap5s1, Arhgap15, Atp6-ps, Atp6v0d1, Atp6v1e1, Atp6v1f, B2m, B4galnt1, B4galnt4, Bcl2a1d, Bloc1s1, Bmp3, Bpifa1, Ca8, Cacna1s, Capg, Ccl12,
Ccl19, Ccl5, Cd160, Cd207, Cd37, Cd44, Cd53, Cd69, Cd7, Cd74, Cd79a, Cd79b, Cdk2ap2, Chad, Cish, Cnn2, Coq10b, Coro2a, Cox7a2l, Crhbp, Crip3, Csprs, Cst7, Ctla2a, Ctsw,
Cxcr3, Cxcr5, Cxcr6, D430019H16Rik, Dapk2, Dnajc30, Dsg1a, Dstn, Dusp18, Dusp2, Eif2s3x, Elovl1, Emp3, Entrep1, Exoc3l4, Fam220a, Fgl2, Fhl2, Fibp, Fxyd2, Fxyd5, Gabarap, Galns, Gba1, Gdf3,
Glrx, Gm14434, Gm15710, Gm26992, Gm28437, Gm29216, Gm4294, Gm9843, Golm1, Gpnmb, Gpr18, Gpr183, Gpr34, Gpr68, Gpr82, Grcc10, Gsta2, Gstp1, Gvin2, Gyg1, H2-Aa, H2-Ab1, H2-DMb2, H2-Eb1, H2-K1,
H2-Oa, H2-Q6, H2-Q7, H2ac18, Hcst, Hopx, Id2, Ifi208, Ifitm1, Igha, Ighd, Ighg1, Ighv1-39, Ighv1-4, Ighv1-53, Ighv1-54, Ighv1-58, Ighv1-64, Ighv1-69, Ighv1-7, Ighv1-9, Ighv10-3, Ighv11-2, Ighv14-3, Ighv2-9-1,
Ighv8-12, Igkc, Igkv1-133, Igkv1-135, Igkv10-94, Igkv13-84, Igkv15-103, Igkv2-109, Igkv2-137, Igkv4-61, Igkv5-48, Igkv6-13, Igkv6-14, Igkv6-15, Igkv6-17, Igkv6-23, Igkv8-21, Il11ra3, Il18r1, Il1r1, Il2rb, Il7r, Itm2b, Izumo1r, Klra5,
Klra9, Klrb1b, Klrb1c, Klrc1, Klrd1, Klri2, Klrk1, Lcn4, Lmna, Lpxn, Lsm7, Lta, Ly6c2, Map1lc3a, Mapk3, Mfge8, Mpc1, Mrpl4, Ms4a4b, Msrb1, mt-Nd3, Myadm, Myd88, Myl12b, Nabp2,
Ncr1, Nfe2l2, Nkg7, Pdk2, Pfdn5, Pink1, Pkdcc, Pkp3, Ppp3cc, Prr13, Prss12, Psmf1, Ptger3, Rab37, Rabac1, Rela, Rgs10, Rhog, Rnf11, RP23-145I16.3, Rpl18a, Rplp1, Rps6ka1, Rtl8c, Runx3,
Rusc1, S100a10, S100a11, Samd11, Samsn1, Scimp, Scn4a, Selenos, Selenow, Serpinb5, Serpinc1, Sh3bgrl3, Shisa5, Sidt1, Slc13a3, Slc50a1, Slc61a1, Slc66a3, Slpi, Snapin, Sprr2a2, Spry2, Spry4, Ssr4, Sting1,
Stk32c, Styk1, Syngr2, Tafa3, Tagap, Tagln2, Tasl, Tigit, Tktl1, Tmem134, Tmem9b, Tnfaip8l2, Tnfrsf1b, Trav11, Trim47, Tubb6, Ubald1, Ucp2, Upp1, Vamp8, Vim, Xcl1, Zfp358, Zfp524, Zyx

Down-regulated or lower (250):
Trim39, Dennd4c, Rbbp6, 9430015G10Rik, Naa25, Nup188, Slfn9, Huwe1, Rfc1, Xpo4, GM9864, Rif1, Ddx3y, Dusp4, Erhrt-ps, Hnrnpa3, Cep128, Igf2r, Nup155, Iws1, Fancm, Iqgap2, Trpv6, Alms1, Tarbp1,
Utp20, Zfp866, Baz2b, Mast2, Zfp704, Slc7a1, Cntrl, Kcna3, Eif4g1, Grap2, Cramp1, Slc7a11, Hcfc1, Hirip3, 4931422A03Rik, Pfas, Gm43064, Pptc7, Lrrc8b, Cep152, Brwd3, Tubgcp3, Usp49, Bahcc1, Eml5,
Galnt2, Rbl1, Ccn6, Wdr90, Dido1, Akap11, Zfp407, Nopchap1, Ncapg2, Amer1, Sacs, Zfp664, Zfp217, Mical3, Gm21811, Kdm5a, Pagr1a, Rnf213, Akap1, Anapc1, Trbj1-3, Yeats2, Vkorc1l1, Zbtb40, Prrt2,
Arhgap19, Mlec, Slc25a27, Atm, Mdc1, Arhgap11a, Mgat5, Smg6, RP23-325D10.3, Safb, Celsr1, Ccnt1, Kdm5d, Zfp41, Miga1, Adnp, Fam98b, Idi1-ps1, Ikzf3, Fbxo48, Zc3h4, Zfp109, Cacna1e, Uty, Nemp1,
Castor2, Ssx2ip, Phf3, Pde5a, Camk4, Rad50, Dzip3, Otud4, Bach1, Itpr1, Hnrnpul2, Smchd1, Ralgapa1, Gen1, Arhgap33, Taf1, Pbrm1, Fmr1, Tmppe, Ldlrad4, Ift80, Kidins220, E2f7, Rcor1, Crx,
Pde4d, Gm10521, Akap12, Gm6483, Vps13a, Klhl11, Mtcp1, Cplane1, Ccdc141, Trbj1-4, Scn2b, Mettl4, Zbed6, Alg10, Erc1, Dnmt1, Nin, Asxl1, Larp4, Prkdc, Gabpb2, Cdk5rap2, Lrrc47, Zfp326, Gm9800,
Acvr2b, Depdc5, Pds5b, Tsc1, Dhx9, Ccdc15, Gnl3l, Anks1, Taf15, Atl3, Adam12, Spice1, Zgrf1, C2cd3, Baiap3, Ehmt1, Eif3a, Slc15a2, Trbj1-2, Lpin2, Kif24, Plcxd2, Mbnl3, Setdb1, Slfn3,
Dgkg, Il17re, Mroh2a, BC005561, Scaf11, Senp2, Glcci1, Trbj1-7, Larp4b, Ptch1, Slf2, Cbx5, Ints2, Ralgps2, Srek1, Pdzd8, Cfap61, Helz, Xpnpep3, Gpd2, Eif2s3y, Lrig1, Zfp382, Snrnp70, Akap9,
Ccdc88a, Nr2c2, Timeless, Cnst, Traj61, Btbd7, Tpr, Mphosph9, Setd5, Rnf214, Polq, Syne3, Ulbp1, Pcnt, Brca2, Gm14654, Igf1r, Cep295, Baz1b, Morc2a, Ccp110, Jade1, Fem1b, Chd1, Ttf1,
Galntl6, Ilf3, Dynlt1c, Cbx6, Mbd4, Vars2, Lcor, Zfp526, Gm28036, Dcaf1, Pgm2l1, Syde2, Rab44, Cad, Cep162, Ap4e1, Gxylt1, Nrip2, Zeb1, Atad2b, Zranb3, Nufip2, Patj, N4bp2, Bms1

Gene list: Ablation Setd2 Impaired Lymphocyte GSE116685 1
Study: GSE116685
